Organism: Homo sapiens
Source: Harmonizome dataset Carcinogenome Chemical Perturbation Carcinogenicity Signatures
Set type: small molecule perturbation
Association: gene-small molecule perturbation associations by differential expression of gene following small molecule perturbation
Measurement: gene expression by L1000 assay

Increased expression (30):
- CSK (C-terminal Src kinase)
- BACE2 (beta-secretase 2)
- GPER1 (G protein-coupled estrogen receptor 1)
- PRR15L (proline rich 15 like)
- TIAM1 (TIAM Rac1 associated GEF 1)
- P4HTM (prolyl 4-hydroxylase, transmembrane)
- GSTZ1 (glutathione S-transferase zeta 1)
- CLPX (caseinolytic mitochondrial matrix peptidase chaperone subunit X)
- CIAO3 (cytosolic iron-sulfur assembly component 3)
- MOK (MOK protein kinase)
- NOTCH1 (notch receptor 1)
- ABCC5 (ATP binding cassette subfamily C member 5)
- RPL39L (ribosomal protein L39 like)
- BZW2 (basic leucine zipper and W2 domains 2)
- MCOLN1 (mucolipin TRP cation channel 1)
- HDGFL3 (HDGF like 3)
- MKNK1 (MAPK interacting serine/threonine kinase 1)
- ADGRE5 (adhesion G protein-coupled receptor E5)
- ANO1 (anoctamin 1)
- MAP7 (microtubule associated protein 7)
- NR1H2 (nuclear receptor subfamily 1 group H member 2)
- CRTAP (cartilage associated protein)
- LCN2 (lipocalin 2)
- SOCS2 (suppressor of cytokine signaling 2)
- NUDT9 (nudix hydrolase 9)
- TCEAL4 (transcription elongation factor A like 4)
- CCNF (cyclin F)
- PRELID3B (PRELI domain containing 3B)
- NSDHL (NAD(P) dependent 3-beta-hydroxysteroid dehydrogenase NSDHL)
- MED4 (mediator complex subunit 4)

Decreased expression (30):
IARS2, ADI1, ST6GALNAC2, TLCD3A, CCNB2, GOLT1B, HSD17B11, CNDP2, PEG10, FASTKD5, ZNF586, C2CD5, CHMP4B, KDM3A, FDFT1, OXA1L, NISCH, LDHD, TARBP1, ZMIZ1, NCK1, CD320, ETNK1, YME1L1, DNAJB6,
CPM, TASL, GNA11, NECTIN3, GSDMB

Gene list: CRCGN012_HEPG2_24H:A10
dl-menthol 5.13 um perturbation at 24 h in HEPG2 (Carcinogenome)
